Organism: Homo sapiens
Source: Enrichr library SysMyo Muscle Gene Sets
Set type: genes differentially expressed in disease samples or models against controls
Resource: http://sys-myo.rhcloud.com/

Up-regulated or higher (5):
SLC34A2 PRAMEF2 LEUTX CCNA1 COL15A1

Gene set: MGS201 Human prim myotube FSHD v normal GSE44874
Study: GSE44874
